CPC020 VCAP 24H-dexamethasone-10.0
Homo sapiens, Enrichr library LINCS L1000 Chem Pert

Set type: genes differentially expressed after treatment with a drug or compound
Resource: https://clue.io/

Up-regulated or higher (17):
PATJ, CCND2, GM2A, CCL8, HSPG2, ASB4, NPAS2, PHKA1, PRPF4, MAT2A, ARHGAP28, EPB41L1, ECEL1, UBR7, IL16, SNHG20, IPO9

Down-regulated or lower (11):
- ATAD2 (ATPase family AAA domain containing 2)
- BRD4 (bromodomain containing 4)
- DKK3 (dickkopf Wnt signaling pathway inhibitor 3)
- CGREF1 (cell growth regulator with EF-hand domain 1)
- FUBP1 (far upstream element binding protein 1)
- CLEC1B (C-type lectin domain family 1 member B)
- NALF2 (NALCN channel auxiliary factor 2)
- DDX10 (DEAD-box helicase 10)
- ADM (adrenomedullin)
- ATP2C1 (ATPase secretory pathway Ca2+ transporting 1)
- CDC45 (cell division cycle 45)
